Organism: Homo sapiens
Source: Enrichr library HDSigDB Human 2021
Set type: gene signatures collected for Huntington's disease research
Resource: https://www.hdinhd.org/

Genes (72):
ANGPT2 APOL1 APOL2 APOL3 APOL4 B2M BCL6B C1QTNF9 C1QTNF9B CA4 CD34 CD93 CLEC14A CLIC5 DPP4 EMCN GBP4 GBP7 GIMAP4 GJA10 ICAM1 IFI44 IFIH1 IFITM1 IFITM2
IFITM3 IL2RG IRF7 IRGM ITM2A LGALS9 LGALS9B LGALS9C MEGF6 MNDA NLRC5 OAS1 OAS2 PARP14 PGLYRP1 PHF11 PIEZO1 PSMB9 PYHIN1 RNF213 RSAD2 RTP4 SELL SERPINB6 SLC38A5
SLC40A1 SLFN12 SLFN12L SLFN5 SP100 SP140 SP140L SPAAR SYCP3 TAP1 TCF23 TEK THBD TMEM154 TNFSF8 TRIM34 TRPM6 UNC45B USHBP1 USP18 USP41P ZBP1

Set: Differentially Expressed Genes In WT Mice Treated With Htt ASOs Vs Control GSE97101
Study: GSE97101
